Organism: Homo sapiens
Source: Harmonizome dataset LINCS L1000 CMAP Signatures of Differentially Expressed Genes for Small Molecules
Set type: small molecule perturbation
Association: gene-small molecule associations by differential expression of gene following small molecule perturbation
Measurement: gene expression by L1000 assay

Increased expression (371):
1060P11.3, ABCG1, ABLIM1, ACKR3, ACOT7, ACP5, ADCY9, ADRB2, AKR1B1, AKR1B10, ALDOB, ALDOC, ANKS1A, ANO10, ANOS1, AQP3, ARHGAP29, ARL4C, ASMTL, ATF3, ATG2A, ATP1A1, ATP1B1, ATP2B1, BAMBI,
BLVRB, BMP2, BPGM, BSCL2, CA2, CACNA2D2, CALCA, CAMK2G, CAP1, CASP9, CBX1, CCDC28A, CCL18, CCL20, CCL4, CCR2, CD24, CD55, CDC25B, CDH1, CDK5, CDKN1A, CDKN1C, CEACAM1, CEACAM5,
CEACAM6, CGA, CHGB, CHI3L2, CHMP1B, CHMP5, CKB, CLCN3, CLDND1, CLIC3, CLPTM1, CLU, COG5, CPB1, CPD, CPE, CPNE3, CREG1, CRLF1, CSRP1, CTH, CTSB, CXADR, CXCL1, CXCL2,
CXCL3, CXCL5, CXCL6, CXCL8, CYB5R1, CYFIP2, DACH1, DAG1, DHRS2, DHX40, DMXL2, DNAJB1, DNAJC12, DNAJC6, DNM1, DPM1, DSP, DSTN, DUSP5, EDNRB, EIF4A3, EIF5A, ELOB, ELP1, EPHA3,
ERMP1, EZR, F2RL1, FAM117A, FASTKD3, FBXO2, FCGBP, FDXR, FGF9, FGFR3, FGFR4, FKBP1B, FLRT3, FNBP1L, FOLR1, FOS, FOXF1, FSD1, FTH1, FUCA1, FYB1, G6PD, GABARAPL2, GADD45B, GALNT10,
GATM, GCH1, GET1, GLO1, GM2A, GMCL1, GPD1L, GPN3, GRN, GSTM3, GSTM4, H1-2, H2AC11, H2AC6, H2BC21, H2BC5, H2BC8, H3C10, HDAC1, HERC5, HIPK1, HLA-DQA1, HLTF, HMOX1, HOPX,
HSBP1, HSPA1A, HSPA2, HSPB8, ICAM1, ICMT, ID1, ID2, ID3, IDI1, IER3, IER5, IFI30, IFI6, IFIT1, IGFBP3, IGSF3, IL1B, IL32, IMPA2, INSIG1, IQGAP2, ISG15, ITM2C, JAG1,
JUNB, KAZN, KCTD5, KIF1B, KIF2C, KIF5C, KIT, KLHDC10, KRT7, L1CAM, LAPTM4B, LGMN, LGR4, LIMCH1, LRBA, LRRN3, LTA4H, LTB, MAGEA3, MAGEA6, MAGEB2, MAN2B1, MAP7, MAPRE2, MARCHF6,
MCOLN1, MEGF9, MICB, MLF1, MSMO1, MT1F, MTCL1, MXI1, MYO10, NAMPT, NAT8, NCAM1, NDNF, NDRG3, NDUFB6, NEAT1, NEBL, NEDD4L, NEFH, NEU1, NFKBIA, NHERF1, NIPSNAP1, NLRP2, NME7,
NOSIP, NPC1, NQO2, NR3C2, NR4A2, OAT, OLFM1, OLFM4, PADI2, PAFAH1B3, PALLD, PCDH9, PCMT1, PCNA, PCSK1, PCSK1N, PCYOX1L, PDCD6, PDE6D, PDP1, PDPK1, PEG10, PELI1, PEX3, PFKM,
PHKG2, PHLDA2, PI3, PIH1D1, PIP5K1B, PLA2G15, PLD3, PLK2, PLS1, PMP22, PNMA8A, POLB, POLG2, POLR1D, POP5, POR, PPT1, PRDX1, PRDX2, PRKCI, PRKCZ, PRPF4, PSPH, PTGDS, PTP4A1,
RAB11FIP1, RAB29, RABAC1, RAP1GAP, RBBP5, REEP1, REG1A, REL, RGS10, RHOB, RMC1, RNF114, RNF167, ROGDI, RPA3, RPS21, RPS6KA1, RPS6KA5, RTN2, RUVBL2, S100A14, S100A2, S100A8, S100A9, SCGB1A1,
SCNN1A, SCPEP1, SDC4, SEPTIN6, SERPINA5, SERPINB3, SERPINB4, SERPINB5, SERPINI1, SF3B5, SFN, SFTPC, SGK1, SHTN1, SIK1, SKIC2, SKP1, SLC17A7, SLC25A4, SLC26A2, SLC37A4, SLC39A6, SLPI, SMYD3, SNAP25,
SNRPD2, SOX11, SOX4, SOX9, SPAG9, SPINK2, SPINT2, SPTSSA, SQSTM1, SRD5A1, SRP54, SSBP2, ST3GAL5, STX1A, TCEA2, TCEAL2, TCIM, TENT5A, TFRC, THBD, THEMIS2, TKTL1, TMEM14A, TNC, TNFAIP3,
TNIK, TPCN1, TPD52, TRAC, TRAPPC4, TRD, TRIM36, TSPAN13, TUBA4A, TUBB2B, TUFT1, UBE4A, UGCG, UNC13B, WWC1, XIST, YWHAB, ZDHHC11, ZFP36, ZNF277, ZNF331

Decreased expression (431):
A2M, ACACB, ACAT2, ACSL1, ACTN1, ADAM12, ADAMTS1, ADH1B, ADI1, ADIPOQ, ADIRF, ADM, AEBP1, AK4, AKR1C1, AKR1C2, AKR1C3, ALCAM, ALDH5A1, AMMECR1, ANGPTL2, ANK3, ANO1, ANP32B, ANXA1,
ANXA4, AOC3, APOBEC3B, APOD, APOL1, APOL3, AQP7, AQP9, ARHGAP6, ARHGDIA, ARHGDIB, ARHGEF2, ASPH, ASPM, ASPN, ATF4, ATF5, AZGP1, BCAT1, BCHE, BCL6, BDH1, BIN1, BIRC5, BNIP3L,
C2CD2, CA12, CALML5, CAPN2, CAT, CAVIN1, CBR3, CCNA2, CCNB2, CCND1, CCND2, CD36, CD93, CD99, CDC20, CDH11, CDK2AP1, CDKN2C, CDO1, CEBPA, CEBPD, CEBPG, CELF2, CES1, CFB,
CFD, CHEK1, CHI3L1, CHL1, CHRDL1, CIDEA, CIDEC, CILP, CKAP4, CLEC11A, CLEC2B, CLEC3B, COL1A2, COL5A2, COL6A1, COL6A2, COL6A3, COXFA4L2, CPM, CRIM1, CRIP1, CRYAB, CRYBG1, CTBP1, CTSK,
CTSL, CXCL12, CXCL14, CXCL9, CYB5R2, DBI, DCN, DCT, DDR2, DDX3Y, DECR1, DEPP1, DHRS3, DKK1, DLC1, DPT, DPYSL3, DUSP4, DUSP6, ECM2, EFEMP2, EFS, EHF, EIF1AY, ELN,
ELOVL6, ENG, ENPP2, ERAP1, ERBB2, ERG, ESR1, ESRP1, FABP4, FABP5, FAM13A, FAR2, FAS, FASN, FBLN1, FBN1, FCN1, FHL1, FHL2, FKBP10, FKBP11, FMOD, FOSL1, FOXM1, FST,
FXYD1, FXYD3, G0S2, GABRE, GABRP, GAL, GAS1, GBE1, GHR, GLUL, GMFB, GNAQ, GNG11, GPD1, GPX1, GPX7, GREB1, GSAP, GSPT2, GUCY1A1, GYG2, HBB, HGSNAT, HMGB2, HMGCS2,
HNMT, HNRNPA1, HOXA10, HOXB2, HOXB6, HOXB7, HOXC6, HP, HSPB7, ID4, IDO1, IFI16, IGF1, IGF2BP3, IGFBP2, IGFBP4, IGFBP6, IGFBP7, IGHD, IL1R2, IRAK1, IRAK3, ISLR, ITGA7, ITGB5,
ITGBL1, KANK1, KDM5D, KEAP1, KLF4, KLK11, KRT13, KRT14, KRT19, LAMA4, LAMB1, LAMC1, LAMP5, LEF1, LEP, LIMS1, LOC100505650, LOX, LOXL1, LOXL2, LPAR1, LPAR6, LPL, LPP, LRIG1,
LRP1, LRRC41, LTF, LY6E, LY75, LYZ, MAFF, MAOA, MAP1B, MAP4K4, MARCKS, MBNL1, MCL1, MDK, MFAP5, MGLL, MGP, MMD, MME, MMP7, MPC2, MRPL15, MRPL23, MRPS16, MSLN,
MSMB, MSX1, MTARC1, MTDH, MUC16, MUC5B, MYOF, MZT2A, MZT2B, NBN, NCK2, NCOA2, NEFL, NES, NETO2, NIBAN1, NID1, NID2, NME4, NMI, NPR1, NPY1R, NR2F2, NRIP1, NRN1,
NRP1, NSD2, NSMAF, NT5E, NTRK2, OBSL1, OGT, OLFML3, OXTR, P4HTM, PALMD, PBK, PBLD, PCBD1, PCOLCE2, PDE3B, PDGFRL, PDIA3, PDLIM4, PGAM1, PGLS, PGM1, PIR, PLAAT3, PLAGL1,
PLBD1, PLIN1, PLK1, PLOD2, PPARG, PPIF, PPP1R1A, PRC1, PRNP, PROM1, PRR5, PSMB10, PSMB8, PSMB9, PTGIS, PTX3, PYCARD, RAB13, RAD23B, RAMP1, RARRES2, RBM3, RBMS1, RBP4, RBPMS,
RCBTB2, RCN1, RDH5, REEP5, RFTN1, RGCC, RGS5, RNASE1, RNH1, RPL10, RPL38, RPS4Y1, RRAS2, RRM2, S100A11, SCD, SCGB2A1, SCUBE2, SDC2, SELENBP1, SENP6, SEPTIN11, SERPINE2, SERPINF1, SERPING1,
SERPINH1, SFRP1, SHMT2, SLAMF7, SLC16A1, SLC16A7, SLC25A6, SLC2A10, SLC2A3, SLC5A6, SLC75A1, SLC7A1, SORBS1, SORBS3, SPAG7, SPATA20, SPATS2L, SPON2, SPRY1, SPRY2, SRPX, SRPX2, STAT6, STC2, STEAP1,
STEAP3, STK39, STS, SUV39H1, SYNE2, SYNE3, TBL1X, TCEAL4, TCEAL9, TF, TFF1, TFPI, TFPI2, TGFB1I1, THBS2, THBS4, TIMP4, TLCD3A, TM4SF1, TMT1A, TNMD, TNS1, TNS3, TP53, TP53I3,
TPBG, TRDV3, TRIM22, TRIP6, TSKU, TSPO, TTN, TUBB6, TXNIP, TYMS, TYRP1, UBE2C, UBE2J1, UCHL1, UGDH, UGP2, VCAN, VDAC1, VEGFA, VWF, WDR13, WNT5A, WSB2, XBP1, YBX3,
ZBTB16, ZEB1, ZEB2, ZFP36L2, ZHX2, ZYX

Gene set: BRD-A19037878_trichostatin A_ASC_24.0_h_10.0_um
